Organism: Homo sapiens
Source: Harmonizome dataset Tahoe Therapeutics Tahoe 100M Perturbation Atlas
Set type: drug perturbation
Association: gene-drug perturbation associations by differential expression of gene following drug perturbation
Measurement: gene expression by RNA-seq

Increased expression (100):
GAPDH AKAP12 RUNX1 TRIO ELL2 HSP90AB1 NKD1 HSPA5 EGFR SPAG9 ROBO2 PHF3 HIF1A GBE1 NAP1L1 GPHN TAS2R14 ROBO1 SLIT2 LAMA4 PTMA SGIP1 SLTM DST FNIP1
GOLGA4 SBF2 IMMP2L NALF1 IRS2 OXR1 CHD1 PABPC1 ZFP36L1 UBE2B SRRM2 HNRNPU MATR3 SPTBN1 HNRNPA2B1 TTC3 DCBLD2 SYT1 RAB7A MACF1 CXCL8 FBXO11 ZNF207 PTEN RBM39
RAD51B NKTR TTC17 CSNK1A1 HSPA9 ARHGAP5 ARID5B PAN3 OGA MON2 ANXA2 BIRC6 FRY TPD52 STC1 VIM KTN1 CLTC MARK3 DSPP UBR5 ASCC3 NF1 EXOC4 PHLDB2
INHBA PTPRM MYH9 TMSB10 PTK2 FNDC3B DYNC1H1 STRN3 ACTG1 SEC31A CRIM1 SYNE2 RTN4 RICTOR RPS6 ETS1 UACA KMT2E SCAF11 RBPJ CEP350 ANKHD1 MCL1 CALD1 LRP12

Decreased expression (100):
- GRB10 (growth factor receptor bound protein 10)
- ERO1A (endoplasmic reticulum oxidoreductase 1 alpha)
- LAMB3 (laminin subunit beta 3)
- ATOSA (atos homolog A)
- ZC3HAV1 (zinc finger CCCH-type containing, antiviral 1)
- MGAT5 (alpha-1,6-mannosylglycoprotein 6-beta-N-acetylglucosaminyltransferase)
- PITPNC1 (phosphatidylinositol transfer protein cytoplasmic 1)
- SLC7A2 (solute carrier family 7 member 2)
- PDE4D (phosphodiesterase 4D)
- CEACAM5 (CEA cell adhesion molecule 5)
- RSAD2 (radical S-adenosyl methionine domain containing 2)
- BACE2 (beta-secretase 2)
- IGFBP3 (insulin like growth factor binding protein 3)
- B4GALT5 (beta-1,4-galactosyltransferase 5)
- NPEPPS (aminopeptidase puromycin sensitive)
- AHNAK (AHNAK nucleoprotein)
- GPCPD1 (glycerophosphocholine phosphodiesterase 1)
- KIAA1217 (KIAA1217)
- RAB11FIP1 (RAB11 family interacting protein 1)
- AGAP1 (ArfGAP with GTPase domain, ankyrin repeat and PH domain 1)
- PARD3 (par-3 family cell polarity regulator)
- MMAB (metabolism of cobalamin associated B)
- HSP90AA1 (heat shock protein 90 alpha family class A member 1)
- LMO7 (LIM domain 7)
- HSP90B1 (heat shock protein 90 beta family member 1)
- ABHD17C (abhydrolase domain containing 17C, depalmitoylase)
- SMURF1 (SMAD specific E3 ubiquitin protein ligase 1)
- WARS1 (tryptophanyl-tRNA synthetase 1)
- RIGI (RNA sensor RIG-I)
- ITCH (itchy E3 ubiquitin protein ligase)
- DENND1A (DENN domain containing 1A)
- CMIP (c-Maf inducing protein)
- NEBL (nebulette)
- UBE2H (ubiquitin conjugating enzyme E2 H)
- MTUS1 (microtubule associated scaffold protein 1)
- ARHGAP26 (Rho GTPase activating protein 26)
- MUC16 (mucin 16, cell surface associated)
- TMTC2 (transmembrane O-mannosyltransferase targeting cadherins 2)
- SAMD9 (sterile alpha motif domain containing 9)
- DSG2 (desmoglein 2)
- KRT17 (keratin 17)
- BTG1 (BTG anti-proliferation factor 1)
- RIOK3 (RIO kinase 3)
- TXNRD1 (thioredoxin reductase 1)
- MYO1E (myosin IE)
- FAM107B (family with sequence similarity 107 member B)
- MAGI2 (membrane associated guanylate kinase, WW and PDZ domain containing 2)
- FOXO3 (forkhead box O3)
- SVIL (supervillin)
- SEMA3C (semaphorin 3C)
- GPRC5A (G protein-coupled receptor class C group 5 member A)
- DSCAM (DS cell adhesion molecule)
- SNX9 (sorting nexin 9)
- PTPN12 (protein tyrosine phosphatase non-receptor type 12)
- INPP4B (inositol polyphosphate-4-phosphatase type II B)
- DOCK4 (dedicator of cytokinesis 4)
- POTEF (POTE ankyrin domain family member F)
- KANSL1 (KAT8 regulatory NSL complex subunit 1)
- ZNF638 (zinc finger protein 638)
- SMYD3 (SET and MYND domain containing 3)
- RORA (RAR related orphan receptor A)
- HOOK3 (hook microtubule tethering protein 3)
- NCOA3 (nuclear receptor coactivator 3)
- MDM2 (MDM2 proto-oncogene)
- NBEA (neurobeachin)
- CSDE1 (cold shock domain containing E1)
- EZR (ezrin)
- GOLGB1 (golgin B1)
- AUTS2 (activator of transcription and developmental regulator AUTS2)
- GPBP1 (GC-rich promoter binding protein 1)
- YWHAZ (tyrosine 3-monooxygenase/tryptophan 5-monooxygenase activation protein zeta)
- PDIA3 (protein disulfide isomerase family A member 3)
- ANKRD12 (ankyrin repeat domain 12)
- ARID4B (AT-rich interaction domain 4B)
- SCD (stearoyl-CoA desaturase)
- SAMD4A (sterile alpha motif domain containing 4A)
- ZFAND3 (zinc finger AN1-type containing 3)
- ATP2C2 (ATPase secretory pathway Ca2+ transporting 2)
- SEC24D (SEC24 homolog D, COPII component)
- TRA2A (transformer 2 alpha homolog)
- FAM13A (family with sequence similarity 13 member A)
- KDM2A (lysine demethylase 2A)
- BPTF (bromodomain PHD finger transcription factor)
- ITGA2 (integrin subunit alpha 2)
- PRELID2 (PRELI domain containing 2)
- LIMCH1 (LIM and calponin homology domains 1)
- SETD5 (SET domain containing 5)
- MYOF (myoferlin)
- ZNF292 (zinc finger protein 292)
- SND1 (staphylococcal nuclease and tudor domain containing 1)
- VCL (vinculin)
- BZW1 (basic leucine zipper and W2 domains 1)
- LMAN1 (lectin, mannose binding 1)
- NR3C1 (nuclear receptor subfamily 3 group C member 1)
- GFPT1 (glutamine--fructose-6-phosphate transaminase 1)
- TJP1 (tight junction protein 1)
- PHF21A (PHD finger protein 21A)
- DOCK5 (dedicator of cytokinesis 5)
- PDE10A (phosphodiesterase 10A)
- MYO6 (myosin VI)

Gene list: Fingolimod (hydrochloride)_NCI-H2122
Fingolimod (hydrochloride) perturbation in NCI-H2122 cell line (Tahoe Therapeutics)
